Organism: Rattus norvegicus
Source: Enrichr library DrugMatrix
Set type: genes differentially expressed in rat or human cells and tissues after a compound
Resource: https://ntp.niehs.nih.gov/drugmatrix/

Up-regulated or higher (326):
Ccng1, Pecam1, Pcolce, Rnpep, Rbis, Phlda3, Fabp4, Tspan8, Pts, Dao, Anp32e, Rps6, Cav1, Gsta2, Cr1l, Tspan12, Atp5mc2, Ankrd13c, Csrp1, Babam2, Cops2, Snrnp27, Dusp7, Alad, Abi3bp,
Cltc, Gask1b, Akr1c14, Apoo, Col4a5, Rps15, Pdlim1, Hltf, Mif, Cavin2, Anxa5, Prdx1, Egln3, Mtus1, Srsf11, Ran, Faap24, Hspb6, Fam174a, Vsir, Cpt1b, Papola, Gnao1, Retsat, Sec11a,
Hacd1, Acta1, Urod, Rpsa, Pxylp1, RT1-DMb, Ldb3, Sptbn1, Ibsp, Cd74, Sult2a2, Hopx, Phpt1, Nid1, Nedd4, Hnrnpm, Irf2bpl, Slk, Rwdd4, Zeb1, Tfrc, Plpp3, Sorbs2, Psma5, Bckdk,
Raly, LOC100125365, Clns1a, Itgb1bp2, Bola3, Pitpnb, Rps3a, Itgb1, Mpst, Jam2, Akt1, Pyroxd2, Selenof, Rps20, Fkbp1a, Rrad, Cpt1a, Ldha, Tmed10, Rps10, Smc3, Tmem14c, Glod5, Hmgn3, Col4a1,
Arl6ip5, Foxa3, Ube2b, Slc25a3, Bckdhb, Calm2, Kcnk3, Arid2, Wsb2, Plat, Ilk, Pabir1, Bsg, Gpx3, Fth1, Csrp3, Enpep, Shank3, Slc25a20, Fzd5, Hacd2, Clk4, Schip1, Rheb, Dennd2b,
Actr10, Cycs, Dab2ip, Sub1, Timm17b, Ctbp1, Xpo1, Ldhal1, Selenow, Ppif, Micos10, Scn7a, Napa, Lrpprc, Pcyt1a, Fcer2, Obscn, Galnt2, Pcna, Fyttd1, Col6a1, Mmp14, Gpr21, Atf3, Actl6a,
Eif4e, Rpl10a, Polr2f, Igfbp5, Aldh3a1, Csde1, Ybx3, Tomm22, Flna, Ptcd3, Acsl1, Eif5b-ps1, Hrg, Trpv2, Tpm4, Cdkn2c, Fhl1, Ndufv2, Trim35, Itm2c, Cd36, Comt, Ubr7, Pgk1, Fam111a,
Pdk4, Mgat3, Hnrnpk, Lum, Mlip, Cox7b, Fat1, Marcks, Phb2, Cx3cl1, Hmga2, Ghdc, Cdk11bl1, Tnnt2, S100a4, Pklr, Wls, Ak3, Thada, Enc1, Dapk1, Pde2a, Ppfibp1, Cox5a, Rpl39,
Smad5, Slc16a1, Bzw1, Klc1, Nubp1, Vdac2, Dennd5a, Alox15, Cfl1, Trak1, Lman1, Qki, Pdia3, Abcb6, Tsc22d4, Timm10, Acot13, Isoc2b, Slc2a4, Tagln, Ppp1cb, Gdi2, Tmed2, Pacsin2, Calm3,
Tmem134, Ifngr1, Eif3a, Lmcd1, Il2rg, Cops4, Got2, Samm50, Sec11c, Tjp1, C1qa, Eif4a1, Agrn, Rab11a, Bmpr2, Armcx3, Dyrk2, C1h19orf81, Myh11, Adora3, Acad8, Echs1, Tmem222, Cs, S100a9,
Eci3, Ssr4, Tmcc2, Gpbp1, Cisd3, Mcrip2, Igfbp3, Nrep, Psmd4, Rpl6, Abra, Cdc42, Ltap1, Pgam1, Dlat, Ccn2, Tfam, Ptgfrn, Clta, Sh3bgr, Alkbh3, Hspe1, Inhbe, Nedd8, Mob4,
Pon2, Lsm5, Ostf1, Slc25a4, Get4, Ttn, Ola1, Mlycd, Smpd1, Ddx6, Slc12a7, Arf5, Hadh, Tmed7, Emc10, Vps51, Rack1, Eif4e2, Tagln2, Inha, Rpl29, Grpel1, Ankrd46, Swi5, Cd48,
Eln, Timm13, Coq3, Popdc2, Fh, Tceal9, Kmt5a, Tubb5, Chchd3, C19h1orf198, Canx, Rpl10, Dynll1, Rcan2, Dcn, Timm17a, Atp5po, Tgm2, Dstn, Atp5mc1, Mrpl18, Chst10, Ece1, Capn15, Adamts1,
Stmn1

Down-regulated or lower (274):
Nit1, Tmem82, Cul3, Psmd2, Apoe, Dram2, Htra3, Cnot8, Vdac3, Sert1, Gpc1, Txndc15, Hspa5, Adprhl1, Rpl23, Rps11, Creld1, Uqcc2, Pfkm, Chmp5, Mfge8, G0s2, Macrod1, Napg, Pccb,
Tmem256, Cox6a2, Nek7, Mpc1, Nlgn2, Ndufb8, LOC685548, Psenen, Alas1, Clic5, Son, Mrpl3, Lypla1, Dus1l, Snx3, Zfp512, Nr0b2, Mbd3, Crat, Lamp1, Ndufa3, Myl3, Rnf114, Tsen34, Usp38,
Fez2, Larp4b, Mdh1, Ywhah, Suclg1, Xirp1, Nap1l4, Psme1, Immt, Manbal, Sparcl1, Ltbp4, Btg2, Anapc11, Hcfc1r1, Pole4, Ckm, Nme2, Prodh1, Tns1, Zfp36l1, Bpnt1, Pxmp2, Tle5, Tcp11l2,
Tspan3, Fxr2, Mrps35, Acads, Fbxw5, Kiaa1755, Arl2bp, Cisd1, Lamtor2, Usf2, Ivd, Mrfap1, Clu, Brd2, Pxmp4, Araf, Mrpl16, Tm9sf2, Sf3b2, Ndufb7, Pecr, Etfb, Esd, Ybx1, Oxa1l,
Tpm1, Mmp15, Acadl, Kcna2, Atp5f1a, Agl, Ndufaf8, Mrpl9, Ptpn11, Atp5f1c, Man1c1, Spink8, Selenop, Kmt2b, Tpt1, Sorbs1, Gadd45gip1, Ubxn6, Emc3, Jup, Arl8b, Tnni3, Tmem254, Plaat3, Btbd1,
Cxxc5, Tbca, Akr1a1, Nnt, Decr1, Hspb7, Trim72, C20h6orf136, Fhl2, Prkd2, Stard7, Cox10, Nexn, Col6a3, Eef1b2, Fos, Sdcbp, Srrm2, Atp6v0b, Ephx2, Pmvk, Ndufa5, Psma2, Vamp5, Slco2b1,
Hmgn1, Coa5, Mrpl28, Atp1b1, Kansl2, Gnb1, Maf1, Ehd4, Tcea3, Anapc5, Wbp2, Dusp2, Cox8b, Mdh2, Klf4, Sdhb, Msrb1, Pnpla2, LOC690109, Pdp1, Ndufs7, Rnf7, Auh, Btf3, Mag,
Herpud1, Hspa8, Idh3g, Mfn2, Smyd2, Uqcrc2, Prph, Txnip, Ttc1, Serf2, Hadhb, Chpt1, Coq10a, Ddi2, Slpi, Kgd4, Dgcr6, Pdk1, Hfe, Cox7a2l, Depp1, Ddc, Habp4, Yme1l1, Gbe1,
Pcbp1, St3gal6, Mrps9, Acadvl, Ldaf1, Pkig, Tacr1, Cavin3, Atp5f1d, Cox17, Tmem126a, Rps17, Ndufs2, Sts, Slc6a8, Mcee, Ldhb, Ppp1ca, Cidea, Ndufb11, Psmb7, Trappc2, Park7, Arf4, Pcca,
Mybpc3, Psma4, LOC494529, Ccdc47, Ndufb5, Bag3, Rpl32, Acat1, Eif3h, Adamtsl4, Sar1b, Ctdsp1, Rraga, Atp5pb, Scp2, Psmd3, Ccdc141, Tnfsf12, Mrps23, Casq2, Rtl8a, Lix1l, Nop53, Eif3g, Rbbp7,
Rnf10, Hhatl, Rpl12, Hspb8, Luc7l2, Laptm4b, Palm2akap2, Mmp2, Lmod2, Msh2, Tcp1, Ube2g2, Plekhg5, Sirt5, Rpl21, Sdhd, Glyr1, Hrc, Tmem38a, Cuta, Ypel3, Cops9, Timm8a1, Ptgr2

Gene list: BW-723C86-10 mg/kg in Saline-Rat-Heart-1d
